Gene set: CRCGN015_HEPG2_48H:I23
Species: Homo sapiens
Database: Harmonizome dataset Carcinogenome Chemical Perturbation Carcinogenicity Signatures
Description: tryptophan 33.66 um perturbation at 48 h in HEPG2 (Carcinogenome)
Set type: small molecule perturbation
Association: gene-small molecule perturbation associations by differential expression of gene following small molecule perturbation
Measurement: gene expression by L1000 assay

Increased expression (15):
RFC2 PLSCR3 ABCC5 SLC75A1 ZFP36 MPZL1 GNAI1 KLHL21 ETFB SCRN1 CSK TNFRSF21 CIDEB VAT1 LOC102724652

Decreased expression (14):
- STUB1 (STIP1 homology and U-box containing protein 1)
- DNAJC15 (DnaJ heat shock protein family (Hsp40) member C15)
- RPA3 (replication protein A3)
- MT1X (metallothionein 1X)
- NCK1 (NCK adaptor protein 1)
- CTNNAL1 (catenin alpha like 1)
- UGDH (UDP-glucose 6-dehydrogenase)
- FASTKD5 (FASTK mitochondrial RNA regulator 5)
- TM9SF3 (transmembrane 9 superfamily member 3)
- ZDHHC4 (zDHHC palmitoyltransferase 4)
- HAX1 (HCLS1 associated protein X-1)
- NDUFA13 (NADH:ubiquinone oxidoreductase subunit A13)
- RSPH10B2 (radial spoke head 10 homolog B2)
- UBL5 (ubiquitin like 5)
